CPC014 A549 6H-trichostatin a-10.0
Homo sapiens, Enrichr library LINCS L1000 Chem Pert

Set type: genes differentially expressed after treatment with a drug or compound
Resource: https://clue.io/

Up-regulated or higher (137):
ABRAXAS2, ACKR4, ACOX3, ACSBG2, ADAMTS7, AGBL5, AGPAT1, AHCYL2, AKR1C2, ALAD, ALDH7A1, ALOX15, AMACR, ANGEL2, ANP32A, AOX1, AP3S2, APBA1, APOC1, APOE, AQP4, ARHGAP28, ARID1A, ARL4C, ATP6V0A2,
ATXN2L, AVEN, BAX, BBIP1, BIN3, BIRC2, BNIP3, BTF3P11, C10orf95, C1orf35, C2CD2L, C2orf72, C3orf36, CA12, CA5BP1, CACNA1D, CACNA1F, CALCRL, CAMK2B, CAPN6, CCDC144A, CCHCR1, CCKBR, CCNA1, CCNA2,
CD164, CDKN2A, CDO1, CDS2, CHCHD7, CHRDL1, CINP, CLASP2, CNOT8, COCH, COL18A1, COL1A1, COL6A3, CORO1A, CREBL2, CRH, CS, CSF2, CYP11A1, DCTN5, DHRS12, DLK2, DNAH3, DST, EDA,
EEF1D, EIF2D, ELP4, EN1, EPOR, F10, FAM182B, FBXO24, FBXO42, FICD, FLII, FOSL2, FRS2, FYN, GADD45A, GHR, GNAI3, GNB5, GTF2H3, GULP1, GYG2, HERC6, HMOX2, HNRNPA3, HNRNPH2,
HNRNPL, HOMER3, HSPH1, HTR5A, IGFBP1, IGHA1, IGHM, ITIH3, JHY, MELK, MLLT11, MPC2, NIBAN1, NOTCH1, P4HTM, PAGR1, PDS5A, PIK3R3, PIP4K2B, PLPBP, PLS1, POGLUT2, PRKCQ, PROS1, RAB31,
RETREG2, SIRT3, STX1A, TAF7L, TAF9B, TEDC2, TMEM97, VCAM1, ZC3H7B, ZNF586, ZNF821, ZNF862

Down-regulated or lower (97):
AASDHPPT, ABCF2, ACTN4, ADD3, ADM, ADSL, AGER, AKTIP, ALDOB, ALX3, ANK2, ARAP2, ARHGAP25, ARID5B, ATP2A3, ATP6V1C1, B3GALT1, BAHCC1, BCR, BHLHE40, BMP4, BMP6, BNC2, CASKIN2, CASP3,
CCDC15, CCDC88A, CCL5, CCNP, CD81, CDHR1, CDK5RAP3, CDKN1C, CGGBP1, CHD3, CISD1, CLN3, CLN8, COIL, CREB1, CTNS, DEGS1, DMAC2L, DNAJC4, DSP, ELK4, EP300, ERAP1, ERGIC3, ERLIN1,
EVA1B, EXOSC4, EYA2, FAM149B1, FBXO11, FDFT1, FGA, GABRR2, GAPDH, GPR137, HFE, HIP1R, JADE2, JMJD6, KCND3, LAMB4, LINC01565, LMX1B, LOC100170939, LPGAT1, METTL4, MPP3, MST1R, MTCL1, NMT1,
NOC2L, NRAS, OGT, PHKB, PNMA2, PRR15L, RAC2, RFX5, RPAP1, SH3BP5, SLF2, SMNDC1, STAT5B, TCERG1, TIMP3, TMCO1, TMPRSS3, TRAM2, TRIO, TSKU, TSPAN4, XBP1
